Organism: Homo sapiens
Source: CM4AI KOLF21J CRISPRi Gene Perturbation Atlas, Harmonizome

Up-regulated genes (371):
NRP2, AP3B2, GHR, UBQLN2, OCIAD1, SMLR1, CARD18, RPS27A, SNTG1, NEFM, BZW2, STMN1, HDGFL3, CA3, SERPINB11, MUC22, CSRP2, RAB40AL, SPATS1, LARS2, FYN, IFT74, CDKN1A, ACADL, SCN2A,
IL4, HERC2, EPAS1, LY6G6D, DCAF4L1, DESI2, ARL2, ZFAND2B, ARMCX2, ALPG, MAB21L2, SORBS2, HLA-DMB, NPY2R, NCKAP5L, RBFOX1, TMBIM4, C9orf57, TPI1, CHAMP1, GABRA4, ANXA8, DSG1, CEBPA, THOP1,
SIAH3, G6PD, WDFY2, ZNF479, PKD1L1, ASTN2, PAGE4, RFPL3, PDZRN3, OR4D9, GALNT13, MPL, LINGO2, PNLIPRP1, WFDC6, ATP6V0D2, C1QL3, AKR1B1, CA8, CDX1, TRPM1, FOXJ1, RFC5, PEAK1, TUBB3,
TRIM29, VIM, LARGE1, CD40, CRABP2, DNAJA1, SIX2, PGAP4, P2RY13, ZNF813, TREH, SERTAD1, RGS7, PNPLA3, CYP7A1, MUC20, PCDHGA4, ESPNL, KCNA7, TFIP11, SKA3, SQOR, CNTN1, NYAP2, FUT6,
GNG3, PRSS21, GNG5B, TENM2, ITK, NR4A1, B3GALT5, STX5, ABCB8, ZNF436, SLC8A1, PARVG, SLC35G1, ETV3L, HGD, MAPK8IP2, SLITRK6, SPINK4, CLEC18C, CADPS2, C4BPB, ECT2, APOE, CLCA1, CRIP3,
TXNDC12, GALNT5, AVP, MATR3, VAMP2, BOLL, PGA5, ZNF284, RRP1, MMP20, CDKN2B, GPN1, ITGAD, KMT5B, COL19A1, EXOG, CHAT, GP5, SAP18, CRABP1, MYO19, MTERF2, TMPRSS3, CELA2A, PRDX6,
GPR25, MSANTD1, ZMAT4, DHH, C9orf43, MRPL35, CLEC1A, DLGAP1, ARHGAP32, GRP, NLGN4X, CENPP, CCR3, PCDHGC5, TRIM42, IRX5, ANKRD40CL, DGKK, G0S2, DAND5, UBXN1, MGST3, C3orf80, TM4SF1, ZSCAN26,
GSG1, GJD4, IL18R1, SPDYE2B, TEX13C, RASAL3, SCIMP, OR5B12, TMED3, DHRS2, GPC5, MGAT4C, EIF4E3, DDX4, C1QTNF1, HES6, GSTP1, NNAT, LZTS1, OR56A3, STAT1, CMPK2, CHST8, ZNF829, TRPC4,
GFY, TAS2R19, NTSR2, C8orf90, NUDT1, TENM1, RGS4, MAP3K7CL, IFNLR1, VGLL4, PDGFD, TRIM36, RAX2, GRIN3A, UMOD, EIF5B, UCN2, USP37, DNAH8, TAS2R5, RPL28, CCDC171, TMEM101, CDH20, SAT1,
B2M, CRIP1, DMRT3, GH2, SLC6A20, ITPA, MKRN3, LDB3, NEUROD1, ALOXE3, PCP4, SERPINA1, CDH2, MEIOSIN, TOX2, OR2D2, SETD6, IZUMO3, UNC5D, MRLN, SPATA31H1, TENT5C, CFP, PEG10, NHLRC4,
SPDYE11, TET3, SH2D1B, KCNIP4, GABRB3, PRR20G, CALB1, DMBT1, EXOC1L, C3AR1, ICAM3, CEP250, MREG, TMSB10, PLEKHG7, POU4F1, CRYBB1, S100A13, SRMS, TMEM126A, NYX, CCN3, ZNF461, CCK, ATP5MGL,
ANKRD30B, MIF, ZNF341, PARD3, HBA2, PTMS, RERGL, APRT, CTAGE9, DBI, GCNT3, RYR2, FOXE3, MAGI3, ATP2A1, PPIH, ACE2, BTD, GSTA4, RPS19, C22orf42, POF1B, MAGED4, SLITRK1, HS3ST6,
TBX3, HRH1, FLRT3, PBX3, CHN1, GYPB, CPLX1, C16orf90, STAP1, ALX1, ANKRD30A, ZNF30, KLF2, SERPING1, SND1, ZNF569, HAP1, PRICKLE4, SAMD3, NOG, SLC22A23, SPACDR, TIMM44, EDA, GPR150,
PTH1R, CD24, TNMD, FTL, NPIPB15, HLF, PDCD4, TAS2R13, AHSG, VWA5A, VN1R1, SERTM2, RPL27A, ACP4, AGMO, SETDB2, CCDC181, TTLL13, FPR1, CEACAM6, NDUFAF3, BRMS1L, HJURP, CIB4, TPTE,
B4GALNT2, PTPRD, THEM6, DAB1, BAIAP3, CALHM1, DEFB4A, MRPL57, PRG2, STEAP4, RIMBP2, ASCL1, KRT80, CXorf65, NRXN3, SCARA5, FABP3, DNM3, SLC22A14, CPB2, FAT3

Silenced gene: INTS12
